Gene set: Siguazodan
Species: Homo sapiens
Database: Enrichr library LINCS L1000 Chem Pert Consensus Sigs
Set type: genes differentially expressed after treatment with a drug or compound
Resource: https://maayanlab.cloud/sigcom-lincs/#/Download

Up-regulated or higher (245):
PLA2G4A, CASP2, CASD1, GOLM1, ADIPOQ, LAMC1, PRKAR2B, FBLN5, THBS2, DAB2, AOX1, STK10, CDC7, GAS1, EIF4G1, NR2F2, MLLT3, BRD2, CXCL9, COL6A1, KLF6, AEBP1, FBLN2, IKZF1, GRB14,
COL4A2, SRGAP2, TUBGCP3, MMP9, ZBTB20, CARMIL1, CARD10, DSP, LOXL2, NID2, ARHGAP29, SETBP1, RRM1, MCM7, LAMB1, BAG1, SCAF4, BCOR, GJA1, CYBA, RAI2, FASN, SYNE1, NR3C1, MRPS2,
NCOA2, RNF144A, ZNF395, CTDSPL, DDX60, NFAT5, ADGRG6, LRBA, RELN, FANCI, SMURF2, APOD, CDH11, COL3A1, ADARB1, GOLGA8A, HERC1, ELAC2, PRC1, LAMA2, LAMA4, PUF60, SLC3A1, TFF3, CXCL14,
NBPF10, DEGS1, NNMT, IRS2, LHFPL6, CYCS, C1R, STS, LDHA, KIF13B, HNRNPA0, SFRP4, NUP85, RAD51AP1, SEMA3C, LUM, MDFIC, WSB1, ANXA10, NUSAP1, TPD52, LAMP5, CYP26B1, CD40, F2R,
C1S, SCGB2A1, ADIRF, PLIN2, ATP8B1, MAP4K3, PGAM1, AKAP12, LPCAT1, RRM2, ANKRD10, PDGFD, PTCH1, LRRC59, HAUS2, CIDEA, ANKRD11, PTGER4, CD320, PDE10A, RASGRP1, RUFY3, LMNB2, ARNT2, ACKR3,
CASP10, DCN, ERAP1, DDX21, DYNC2H1, NETO2, TIMELESS, GPM6B, ECPAS, AQP3, LTB, CYP4B1, PDE8A, ISLR, FEN1, HOXB2, TNFRSF21, IRF7, ANKRD36, DDX39A, TUBB4B, EIF5A, DLC1, OSBPL10, SERPINF1,
ADCY1, PDGFRA, BGN, ATP2A3, TFAP2A, VCP, CCND2, CAV1, MDC1, UNG, PSD3, TRIB3, COMP, MMP1, TFF1, JRKL, NLRP2, MAF, HOXC6, SPINK1, PHACTR2, PLXNC1, ALDH1A3, USP22, PCNA,
ADAM23, COL6A2, CRIM1, MCM3, TFPI2, SLC39A6, MYBL1, FNBP1L, AHNAK, SCGB2A2, PBX3, SCGB1D2, SRPX, KPNB1, NOTCH2, KCTD12, ENTPD4, SLC20A1, PRR5, NOTCH1, BICC1, TRIM37, IGF2BP3, SCUBE2, MARK1,
NCAM1, TOP2A, GOLGA8H, RGS13, EEF1A2, PRKDC, TGFBR3, HELLS, ASPN, HNRNPAB, PFKFB3, LY6E, FBLN1, QPCT, BCAT2, PTK2, PMM2, CHGB, NDRG1, MXRA5, MFAP2, ARL4C, NFATC3, HNRNPL, TOX3,
ITGA6, C2CD5, ESRP2, CTSK, CBFA2T3, MAPKAPK2, PRKD3, FCGBP, CHD4, F2RL1, SPON2, DOCK9, NOTCH2NLA, PPP2R1B, FSTL1, P2RX5, AGTR1, MELK, CACNA2D2, MGLL

Down-regulated or lower (249):
DEFA4 LGALS3 RGS2 PLAC8 MGST3 RSL1D1 AQP1 ANPEP BBOX1 ATF3 CLU CD44 ODAM LTF HERPUD1 BLVRB PIPOX SLIRP LST1 PLIN3 RPL36 HDDC2 CREG1 BAG2 WASF2
AP1S2 DRAM1 TSPAN8 CXCL2 EPS8 UCHL1 PTX3 NQO1 STK38L CSRP1 DRC9 FABP7 S100A9 STAC TMOD1 NMD3 AKR1A1 EMX2 DKK1 ANXA1 ATP5F1C MET OGFRL1 CDKN3 ORC4
GMFG RRAD PHLDA1 RRAGD MALL AK4 APOC1 CETN2 PTN OLR1 CDKN1A KCNN4 CD48 PITX1 ETHE1 SERPINA5 ZNF430 PARL TNFSF10 DNAJB6 TF SYNM MAOB RIT1 CA2
LEPROT LY86 NDUFB1 PHYH ABHD4 CLDN3 ACTA2 FUCA1 MLLT11 GRN CDC50A PAGE4 OXTR SERPINA3 SLC7A11 RBP1 SLC35A3 ACTB AHSP PRDX6 EMC3 TPP1 PSMD10 C5AR1 CDC20
CPVL NCF2 GNAS TRIM29 MRPL40 RCAN1 SVIL MAL WASHC3 SNX3 SPRR3 TGM2 SLC14A1 E2F2 MAGEA6 TIMM9 METTL5 COX7A2 ATP6V1D PLEKHB1 SLPI COG7 LDOC1 ATOX1 RHCG
AKR1C3 CYP1B1 PPP1R3C NUPR1 COX7B ZMAT3 AIF1 CHI3L1 SOX9 SLC38A6 S100A12 SPP1 KRT7 RGS10 ELF5 TPD52L1 KYNU NEBL ALOX5 G6PD SH3BGR IL1RN CDK18 ABCC5 TFRC
TP53I3 MAGEA3 MME MXI1 SLC6A14 HACD1 SLC2A1 RELB ACYP2 EFCAB11 TREM1 GLIPR1 CSTB CLEC5A HNMT RARRES1 CX3CL1 RPS27L NPC2 NME4 MNDA PECR LCP1 PFDN5 SORT1
HBB RNASE6 EPHX1 ACTC1 RPP38 CD9 MPP1 CD86 RDH11 BCAT1 UQCRH PLN KCNMB1 S100A8 CD52 MKNK1 GOLT1B PDGFC SLC15A2 TRIM36 TANK LMOD1 RNF167 TSC22D1 MLF1
FTH1 PAK1 RNASET2 DMBT1 FOLR1 HLA-DQA1 VSIG4 NDUFB5 VAT1 ENTPD1 CHPT1 POPDC3 CHAC1 AKR1B10 PLBD1 CSTA CYB5R1 BTG2 SFN NCOA4 ELL2 GM2A HLA-DMA FGF13 CRISP3
SLC22A4 TXN LMO3 TFEC LDB3 ZDHHC11 CLDN8 CNN1 MYH14 APOC2 SLC31A1 DNM1L KLK6 PDE8B CEMIP LSM3 PADI2 PI3 CAPN3 HBD COL9A2 SLN BCL2A1 DLK1
